Organism: Homo sapiens
Source: Enrichr library LINCS L1000 Chem Pert
Set type: genes differentially expressed after treatment with a drug or compound
Resource: https://clue.io/

Up-regulated or higher (167):
A4GALT, AASS, ABI2, ACTG1, ADCY2, ADD1, ADH5, AHSA1, AKAP8L, AKAP9, AKR1B1, ALDH3A1, ALDOB, ALMS1, AMT, AMZ2, ANKRD12, APEH, APOB, AQP1, ARHGEF16, ARHGEF3, ARID1A, ASPN, ASRGL1,
ATN1, ATP11B, ATP2B4, AURKA, BAZ2A, BCR, BEST2, BNC2, BSPRY, BTN3A3, C11ORF48, C5, CACNG4, CAP1, CAPN10, CAPZA2, CBX7, CCL25, CCND2, CCR3, CD44, CD81, CDH3, CDHR1, CDKN3,
CDV3, CEACAM1, CENPC, CFH, CGGBP1, CLIP1, CLN3, COBL, COL1A1, COQ8A, CORO2B, CORT, COTL1, CREB1, CRYGA, CRYGC, CSF2RA, CTBP1, CTF1, CYLD, DDX18, DENR, DICER1, DKK3, DNAI2,
DNASE1L1, DPM2, DPYSL3, DTL, DYRK1A, EDEM3, EGOT, EHMT1, EML3, EP300, EPOR, ERAP1, ERLIN1, ESR1, ETV2, FBL, FBXW10B, FNBP1, FOXC2, GAS2, GLUL, GPC1, GRM1, GULP1, HDC,
HEBP1, HEMK1, HERC6, HIGD1B, HLF, HLTF, HNF4A, HNF4G, HNRNPAB, HNRNPH2, HOXA1, HSD17B11, HSP90B1, HSPH1, IGHM, INHBE, ISOC1, ITGA4, ITGB3, JPT2, JUN, KHSRP, KIF5C, KIRREL1, LAP3,
LDB3, LOXL1, MAIP1, MAP2K2, MEIS3P1, MELK, MPIG6B, MVB12B, NBR1, NOX4, NREP, NUDT7, NUSAP1, PCDH7, PHGDH, PKP3, POLD4, PRKAG2, PTK2B, RBM15B, RITA1, SH3BP5, SLC5A6, SMARCD2, SMC1A,
SORBS3, STIMATE, SYNGR3, TAF4, TBC1D1, TFDP2, TNK2, TOMM70, TP53, TRAPPC11, UTP14A, VAMP2, VWA7, XPNPEP2, XYLB, ZNF329, ZNF586

Down-regulated or lower (76):
MTCL1, IFT74, CNOT4, ACOX1, BBS10, RALGAPA1, ZNF821, CDC14B, GAB2, EFHD1, DNAJC16, ATP2A3, EYA2, AFF1, HESX1, CPSF7, BAD, AGXT, BMAL1, CD14, PSMD10, ACRV1, DRD1, ANO2, DUSP3,
CACNG2, TOP2A, NRP1, CHL1, ACTL7A, ADSL, SPAG7, NR4A3, RAB27A, AHCYL2, CRYBB1, GATA3, ARHGAP15, DPT, CRYZ, ALDH3B1, AGPAT1, NRSN2, FUT6, ILF2, QTGAL, KIF22, ETF1, CALR, ALDH6A1,
SMYD3, ATF7IP, ARIH2, DYNC1LI2, CDK2, CTSE, LSR, TM4SF1, ICAM3, DYNLL1, ITGB4, EPB41L1, IPO7, SEC63, NRTN, AP3S2, ZNF10, CTTN, DYRK1B, EPRS1, CAPNS1, HPCAL4, KCNQ3, ANAPC5, FOXG1,
FERMT2

Gene set: CPC008 HEPG2 6H-ncgc00242335-01-10.0
